# CPC006 PC3 24H-BRD-K28907958-11.1

Organism: Homo sapiens
Source: Enrichr library LINCS L1000 Chem Pert
Set type: genes differentially expressed after treatment with a drug or compound
Resource: https://clue.io/

Up-regulated or higher (177):
ABHD2, ABR, ACAT2, ADCK2, ADCY2, ADH5, AGO2, AIRIM, AK2, AKAP13, AKR1B1, AKR1C2, ALDH1L1, ALOX5AP, AMDHD2, ANP32A, AP2S1, APOE, ARHGAP28, ARHGAP35, ARHGEF3, ARID5B, ARSD, ASRGL1, ATF1,
ATP1A1, ATP2B1, ATP2C1, ATXN2L, BAX, BRD3OS, BTF3P11, C2CD5, C5, CA12, CABP5, CACNA1B, CACNA1D, CALD1, CASP5, CAV2, CBLL1, CCKBR, CCL25, CCNA2, CCND3, CCR9, CD4, CD44, CDC40,
CDH3, CDHR1, CDK10, CEBPD, CEP76, CHAC1, CLCN7, CLDN7, CNOT8, CNTN1, COL8A2, COX16, CPD, CRCP, CRYGB, CYP2W1, DBH, DBT, DCAF10, DDX28, DDX49, DNAH9, DNMT3L, DRD2, DSG2,
DYNC1LI2, DYNC2LI1, ECEL1, EDEM3, EGFR, EID1, EIF1AX, EMC7, EN1, ENTREP3, EPOR, ERLIN1, EZH1, FBXL12, FKSG49, FUT1, GAPDH, GCFC2, GDI2, GGCX, GNG13, GPR107, GRID2, GRIK1, GULP1,
H4C4, HLF, HNF4G, HNRNPH3, HSD17B11, IDUA, IFNA2, IFT122, IGF2R, IGFBP1, IGHM, IL22RA1, ITGA4, JMJD7, JPT2, JUN, KDM4A, KRT5, L1CAM, LAP3, LONP2, LUM, MAIP1, MAP2K2, MARS1,
MEIS3P1, MNAT1, MPIG6B, MTMR7, MVB12B, NAXD, NBR1, NCR3, NEU2, NOS3, NOTCH1, NPEPL1, NR0B1, NR0B2, NR2E3, NUBP2, NVL, OXSR1, PAGR1, PHKB, PKIG, PKP3, PLXDC1, PNP, PROM1,
PVR, RAB1A, RAD50, RC3H2, RGS5, RPA2, RREB1, RTN3, SDHAF3, SGF29, SLC27A3, SNCA, SNX6, SPN, SRC, TAF4, TAX1BP1, TG, TMEM156, TMEM97, TSKU, UBE2C, UBQLN2, VEGFA, VWA7,
XK, ZNF512B

Down-regulated or lower (115):
- RMC1 (regulator of MON1-CCZ1)
- ENOPH1 (enolase-phosphatase 1)
- GJB4 (gap junction protein beta 4)
- ZNHIT6 (zinc finger HIT-type containing 6)
- FCER2 (Fc epsilon receptor II)
- ASB1 (ankyrin repeat and SOCS box containing 1)
- NIBAN1 (niban apoptosis regulator 1)
- ADGRG1 (adhesion G protein-coupled receptor G1)
- CHD4 (chromodomain helicase DNA binding protein 4)
- TSR3 (TSR3 ribosome maturation factor)
- CNTLN (centlein)
- DAXX (death domain associated protein)
- ZYX (zyxin)
- LAMP5 (lysosome associated membrane protein 5)
- CDADC1 (cytidine and dCMP deaminase domain containing 1)
- CHD9 (chromodomain helicase DNA binding protein 9)
- PRUNE1 (prune exopolyphosphatase 1)
- TIMM17B (translocase of inner mitochondrial membrane 17B)
- CYP2A7 (cytochrome P450 family 2 subfamily A member 7)
- INPP5D (inositol polyphosphate-5-phosphatase D)
- RPN1 (ribophorin I)
- CACNA1C (calcium voltage-gated channel subunit alpha1 C)
- DDX3X (DEAD-box helicase 3 X-linked)
- H3C11 (H3 clustered histone 11)
- NRAS (NRAS proto-oncogene, GTPase)
- KRT8P12 (keratin 8 pseudogene 12)
- HCN2 (hyperpolarization activated cyclic nucleotide gated potassium and sodium channel 2)
- C2 (complement C2)
- LINC01558 (long intergenic non-protein coding RNA 1558)
- BTN3A1 (butyrophilin subfamily 3 member A1)
- GPATCH3 (G-patch domain containing 3)
- CDKL5 (cyclin dependent kinase like 5)
- LINC01565 (long independently transcribed non-coding RNA 1565)
- FDFT1 (farnesyl-diphosphate farnesyltransferase 1)
- ARMC8 (armadillo repeat containing 8)
- WASF3 (WASP family member 3)
- CASP10 (caspase 10)
- GTF2A1 (general transcription factor IIA subunit 1)
- RAC2 (Rac family small GTPase 2)
- ZNHIT3 (zinc finger HIT-type containing 3)
- KYAT3 (kynurenine aminotransferase 3)
- CDK5RAP3 (CDK5 regulatory subunit associated protein 3)
- MAPKAPK2 (MAPK activated protein kinase 2)
- APPBP2 (amyloid beta precursor protein binding protein 2)
- GP1BA (glycoprotein Ib platelet subunit alpha)
- CD47 (CD47 molecule)
- TSLIG2 (tRNA splicing ligase complex subunit 2)
- CCDC33 (coiled-coil domain containing 33)
- ADAM30 (ADAM metallopeptidase domain 30)
- DEXI (Dexi homolog)
- ASF1A (anti-silencing function 1A histone chaperone)
- STAT5B (signal transducer and activator of transcription 5B)
- CRHR1 (corticotropin releasing hormone receptor 1)
- EIF4ENIF1 (eukaryotic translation initiation factor 4E nuclear import factor 1)
- GFI1B (growth factor independent 1B transcriptional repressor)
- PLOD3 (procollagen-lysine,2-oxoglutarate 5-dioxygenase 3)
- CTSE (cathepsin E)
- ZZEF1 (zinc finger ZZ-type and EF-hand domain containing 1)
- DEGS1 (delta 4-desaturase, sphingolipid 1)
- PTPN21 (protein tyrosine phosphatase non-receptor type 21)
- ZSCAN16 (zinc finger and SCAN domain containing 16)
- POU2F1 (POU class 2 homeobox 1)
- EGR4 (early growth response 4)
- FOXG1 (forkhead box G1)
- HLA-DMA (major histocompatibility complex, class II, DM alpha)
- AMPD1 (adenosine monophosphate deaminase 1)
- ZC2HC1C (zinc finger C2HC-type containing 1C)
- LSR (lipolysis stimulated lipoprotein receptor)
- CIB2 (calcium and integrin binding family member 2)
- GOLPH3 (golgi phosphoprotein 3)
- ZNHIT1 (zinc finger HIT-type containing 1)
- ATP5MJ (ATP synthase membrane subunit j)
- CTSS (cathepsin S)
- GJA5 (gap junction protein alpha 5)
- FANCI (FA complementation group I)
- CACNB1 (calcium voltage-gated channel auxiliary subunit beta 1)
- ZNF787 (zinc finger protein 787)
- ARHGAP1 (Rho GTPase activating protein 1)
- ZRSR2 (zinc finger CCCH-type, RNA binding motif and serine/arginine rich 2)
- ANXA11 (annexin A11)
- CYP17A1 (cytochrome P450 family 17 subfamily A member 1)
- HROB (homologous recombination factor with OB-fold)
- CXCR6 (C-X-C motif chemokine receptor 6)
- H1-1 (H1.1 linker histone, cluster member)
- PCM1 (pericentriolar material 1)
- OXCT1 (3-oxoacid CoA-transferase 1)
- EGFR (epidermal growth factor receptor)
- ZNHIT2 (zinc finger HIT-type containing 2)
- VPS28 (VPS28 subunit of ESCRT-I)
- RUVBL1 (RuvB like AAA ATPase 1)
- EPHA2 (EPH receptor A2)
- ZSCAN12 (zinc finger and SCAN domain containing 12)
- ZNF93 (zinc finger protein 93)
- DRAM1 (DNA damage regulated autophagy modulator 1)
- FFAR2 (free fatty acid receptor 2)
- FADS3 (fatty acid desaturase 3)
- ERAP1 (endoplasmic reticulum aminopeptidase 1)
- EIF2B3 (eukaryotic translation initiation factor 2B subunit gamma)
- ITIH4 (inter-alpha-trypsin inhibitor heavy chain 4)
- GOLGA7 (golgin A7)
- ARHGDIB (Rho GDP dissociation inhibitor beta)
- H3C8 (H3 clustered histone 8)
- AMH (anti-Mullerian hormone)
- SLITRK2 (SLIT and NTRK like family member 2)
- VAT1 (vesicle amine transport 1)
- EVX1 (even-skipped homeobox 1)
- LAGE3 (L antigen family member 3)
- ADGRL4 (adhesion G protein-coupled receptor L4)
- ZNF79 (zinc finger protein 79)
- DDX27 (DEAD-box helicase 27)
- PAICS (phosphoribosylaminoimidazole carboxylase and phosphoribosylaminoimidazolesuccinocarboxamide synthase)
- IKBKB (inhibitor of nuclear factor kappa B kinase subunit beta)
- CES1 (carboxylesterase 1)
- ADGRB3 (adhesion G protein-coupled receptor B3)
- ZNF783 (zinc finger protein 783)
